Organism: Mus musculus
Source: Enrichr library RNAseq Automatic GEO Signatures Mouse
Set type: genes differentially expressed between conditions of a GEO RNA-seq study

Up-regulated or higher (250):
Resf1, Daam1, Adam9, Shprh, Ric1, Ddx60, Plk4, Pals1, Fbxo43, Slc6a6, Gm28438, Ss18, RP23-323L3.7, Zfp280d, Top2b, Thumpd1, Fam168a, Smc3, Smim11, Gm38706, Cdc37l1, Spart, Tshz1, Gtf2a1, Myh15,
Tfdp1, Pggt1b, Cep55, Gm6600, Ccdc69, Cecr2, mt-Nd4l, Rmnd5a, Gnai1, Plekha8, Larp4, Lef1, Kdm6a, Pole2, Mtbp, Steap2, Prrg1, Zfp449, Uhmk1, Ppfia1, Rell1, Ireb2, Rassf5, Magohb, Anln,
Rbbp7, Arap2, Suco, Smn1, Bhlhe41, Or5b109, Prlr, Grip2, Ttc8, Mapk6, Npc1, Tcl1b5, Dppa3, Slc9b1, Nus1, Sbf2, Brd7, Tmem47, Sptbn1, Tex12, Abhd3, B3galnt2, Afap1l2, Emb, Cftr,
Esyt2, Tspan5, Fchsd2, Ibtk, Pan2, Nfxl1, Fastkd1, Ctnnd1, Acap2, Med13, Lrp6, Slc5a12, Pde8a, Stbd1, Ubqln1, Gm5946, Litaf, Btbd10, Pibf1, Smarcad1, Psip1, Poglut2, Siral2, Cdh1, Sh3bgrl2,
Dctd, Gm527, L3mbtl3, Prr23a3, Trim59, Idi1, Gas2l3, Rab8b, Suz12, Gm12895, Prr23a4, Gpm6a, Tent4a, Polk, Socs6, Or4k50, Cyria, Tab2, Fcho2, Gtpbp10, Cep44, Mtss1, Ctnnal1, Fam199x, Sft2d1, Tcl1b2,
Cdc27, Gm12896, Speer1i, Amfr, Mtrnr2l7, Rchy1, GM15662, Ppip5k2, Tmc7, Tiparp, Gm14886, Snurf, Crabp2, Ice1, Tmem38b, Itga4, Taf4, Casp8ap2, Orc6, Zbtb20, Tada2a, Gm15080, Arl13b, Atl1, Tnks,
Cpne1, Flcn, Tapt1, Slc35a5, Ipo8, Crk, Copb1, Actr2, Wapl, Tiam2, Zfp982, Cttnbp2, Ppp1r3d, Slc23a2, Ftcd, Pard6b, Plag1, Srgn, Dcp1a, mt-Atp8, Zfp664, Gpd2, Reps1, Cyp1b1, Psme4,
Atxn2l, Aurkc, Arfip1, Cenpi, Cnot7, Pde3b, Hectd2, Omt2b, Tmem128, Trp53bp1, Nckap5, Tm9sf2, Kdm7a, Raf1, Sclt1, Ptp4a1, Arl6, Ern1, Dock7, Dusp23, Rev1, Grik4, Slc71a2, Zfp955b, Rpgrip1l,
Scaf8, Gm44133, Foxn2, Ptpn13, Nup153, GM17420, Atp13a3, Agps, Cpeb4, Hapstr1, Nptn, Kif20b, Snx13, Ankra2, Efnb2, Evi5, Ldlrad3, Gk, Sms, Wdr33, Cog3, Gm44487, RP23-402O17.1, Myt1, Mbtps2,
Tmtc3, Atl2, Carmil1, 9530068E07Rik, Dsg1a, Nhsl1, Sinhcaf, Herpud2, Apaf1, Rpa3, Rasa2, Tgds, Fmn2, Lsm14a, Trp53inp1, Eif5b, Ssr3, Wdr47, Efna1, Arhgap18, Zfp873, Lpcat2, Ccdc34, Piga

Down-regulated or lower (250):
4930562C15Rik, Acaca, Acer3, Acot13, Akr7a5, Aldoa, Arg2, Arhgdia, Arl2, Atp5f1e, Atp5mc1, Atp5mf, Atp5pd, Atp5pf, Atp5po, Atp6v0c, Atp6v1e1, Aurkaip1, Aven, AW822252, BC026585, Bloc1s1, Bola1, Bola2, Bud31,
Ccdc124, Ccno, Cdk1, Cenpm, Chchd2, Chmp2a, Cimip1, Ckb, Cnnm2, Coa7, Cope, Cops6, Cox17, Cox4i1, Cox7c, Cpsf4l, Cst3, Cyb5a, D8Ertd738e, Ddt, Dgcr6, Dppa5a, Drap1, Dtnb, Dynll1,
Dynlrb1, Edf1, Eef1a1, Eef1d, Eif1ax, Eif3g, Eif3k, Elof1, Elp6, Emg1, Ergic3, Erhrt-ps, Exosc4, Exosc5, Fcf1, Fth1, Gcat, Gemin7, Gins4, Gja4, Glrx5, Gm10039, Gm12168, Gm12918, Gm13167,
Gm14443, Gm15427, Gm15542, Gm21244, Gm4459, Gm6264, Gm6863, Gm8797, Gng3, Gpi1, Gpx4, Grina, Gstt2, Hddc3, Hes6, Hexd, Hint1, Hras, Ino80e, Intu, Kat8, Kdm5d, Khdc3, Lamtor4, Lancl1,
Lrrc59, Map1lc3a, Mcoln1, Mdh2, Mecr, Med29, Mif, Mlycd, Mrpl12, Mrpl19, Mrpl28, Mrpl33, Mrpl4, Mrpl55, Mrpl58, Mrps18c, Mrps24, Mrps7, Mrto4, Naa38, Napa, Naxe, Ndufa11, Ndufa2, Ndufa7,
Ndufa9, Ndufaf3, Ndufb11, Ndufb4c, Ndufb7, Ndufs7, Ndufs8, Ndufv1, Nhp2, Ninj2, Nol12, Nosip, Nubp2, Nudt9, Or1ab2, Orai1, Otub1, Pak2, Park7, Patl2, Pde5a, Pdlim7, Pfdn6, Pih1d1, Rpa2,
Polr1h, Polr2e, Pop5, Pradc1, Prom1, Psmb1, Psmb4, Psmb7, Ptpn18, Rab4b, Rex1bd, Rfc2, Rnaseh2a, Rnaset2b, Rpl10-ps1, Rpl18, Rpl18a, Rpl19, Rpl21, Rpl23a, Rpl24, Rpl26, Rpl27, Rpl28-ps1, Rpl29,
Rpl30, Rpl35, Rpl35rt, Rpl36al, Rpl38, Rpl39, Rpl41, Rpl6, Rpl7, Rpl7a, Rplp0, Rplp1, Rpp21, Rps10, Rps11, Rps13, Rps17, Rps18, Rps19, Rps27a, Rps29, Rps4x, Rps5, Rps7-ps3, Rps9,
Sdhb, Setd4, Sgf29, Sgta, Sh3bgrl3, Sil1, Sipa1, Smim20, Smim7, Snf8, Snrnp25, Snrpd2, Xdh, Sp140l2, Spc24, Speer5-ps1, Srp54a, Srrd, Stx5a, Supt4a, Thap7, Timm13, Timm17a, Tmem245, Tomm22,
Tomm40, Trim71, Tuba1b, Tuba4a, Tubb4b, Tubb6, Tyms, U2af1l4, Ubb-ps, Uba52, Uchl1, Uqcc2, Uqcrq, Use1, Usp50, Vamp8, Wdr18, Yif1a, Yipf1, Zfand2b, Zkscan3, Znrd2, Zp1, Zp2, Zp3

Gene list: Stella Excessive Novo Oogenesis GSE78149 2
Study: GSE78149
